SCH-28080
Homo sapiens, Enrichr library LINCS L1000 Chem Pert Consensus Sigs

Set type: genes differentially expressed after treatment with a drug or compound
Resource: https://maayanlab.cloud/sigcom-lincs/#/Download

Up-regulated or higher (248):
ABL1, ACAT1, ACKR3, ACTA1, ACTC1, ADCY9, ALB, ANAPC13, AQP3, ARNT2, ARPC1B, ASS1, ATIC, ATP2A3, AURKB, BARD1, BEX3, C1R, C4BPA, CACYBP, CADM1, CALCA, CALML5, CBR3, CCL21,
CCNB1, CCNE2, CCR2, CCT5, CD320, CDC20, CDC25B, CDC45, CEACAM7, CEBPA, CENPN, CFH, CKAP4, CLEC3B, CNOT2, CNOT7, COL16A1, CRABP1, CTSC, CXCL12, CXCL14, CYBA, CYP26B1, CYP2A6, CYP2J2,
DCLK1, DEGS1, DLK1, DNAJA3, DNAJC12, DSG1, EEF1A2, EIF5A, ELOVL4, ELOVL6, EMP2, EMP3, ENO3, ENPP1, ERGIC2, FAM114A1, FAM13A, FANCI, FBLN2, FBXL12, FBXO5, FEZ1, FGA, FGB, FGFR2,
FGG, FGL1, FGL2, FKBP4, FLNC, FRZB, GAL, GAS7, GGH, GINS2, GOLT1B, GPD1L, GPER1, GPX7, GREM1, GSE1, GSTM3, GTF3A, HAT1, HIGD1A, HMGN3, HNRNPD, HOMER1, HSPA8, HSPB3,
HSPB8, ID1, IFI27, IFI6, IFIT1, IFITM1, IL11RA, INHBE, ISG15, JCHAIN, KIF20A, LAMA2, LAPTM4B, LGALS1, LPCAT1, LRRFIP1, LY6E, MARCKSL1, MB, MDFIC, MDK, MFAP2, MFAP4, MLLT11, MMP2,
MOCOS, MOXD1, MPHOSPH6, MRPL15, MRPS28, MS4A12, MT1E, MT1F, MT1M, MT1X, MX1, MYBL1, MYBL2, NAT1, NEFH, NES, NETO2, NFATC3, NKX2-1, NLGN4X, NPTX1, NPTX2, NPY1R, NUDT9, NVL,
OLFM1, OLFML3, PAFAH1B1, PBK, PCGF3, PCOLCE, PCSK6, PDE4A, PDGFD, PDGFRL, PDLIM2, PDLIM4, PENK, PHTF2, PID1, PIK3C2B, PLBD1, PLCXD1, PLEKHM1, PLK1, POGLUT2, PON2, PPIF, PPP1R3C, PRDX2,
PRDX4, PSMC3, PSMD11, PTS, PUF60, PXMP2, RBPJ, REEP1, RELB, RET, RNASET2, RTN2, RUVBL1, S100A11, S100A4, S100B, SASH1, SCUBE2, SDC2, SECTM1, SELENBP1, SEMA4C, SEMA5A, SEZ6L2, SLC19A2,
SLC20A1, SLC25A15, SLC35G2, SLC38A1, SLC39A8, SLC43A3, SLC7A5, SORBS3, SPC25, SPINK5, SRM, SST, STK10, STMN2, TAGLN2, TCP1, TENT4A, TENT5A, TFAP2C, TFPI2, TFR2, TGFBI, TIMP1, TMEM176B, TMEM45A,
TMEM70, TNFAIP6, TNNC1, TNNC2, TPBG, TRIM36, TRIP13, TSPAN4, TTN, TUBA4A, TUBB2B, TUBB6, TXNDC9, TYRP1, UBE2E3, UGP2, UGT2B15, UGT2B17, USP15, ZG16, ZIC1, ZNF232, ZNF586

Down-regulated or lower (246):
AAMDC, ABCC3, ABCG1, ABI1, ABLIM1, ACLY, ACP1, ACP6, ACTA2, ACTN1, ADAM10, AHCYL1, AK4, AKAP9, AKR1A1, AKR1C3, AKR7A2, AKT3, ALDH1A1, ALDH1A2, ALDH3A2, ANXA13, ANXA3, ARHGEF3, ATF3,
B3GNT2, B4GALT5, BBOX1, BEX1, BHLHE41, BSPRY, CALML4, CAMLG, CANX, CAPG, CAPN3, CARMIL1, CAVIN2, CCN2, CD44, CD58, CD69, CDC42EP3, CDK14, CEP57, CES1, CHI3L1, CHIT1, CIAO3, CLCN3,
CLNS1A, COG7, CORO1C, CPA3, CRISP3, CRYBG1, CSNK2A2, CSTA, CTSB, CXCL3, DACH1, DEPP1, DHRS2, DNAJB4, DNASE1L1, DPEP1, DPM3, DUSP2, DUSP5, E2F2, EFEMP1, EFHD1, EFNB2, EGR1, EIF4A2,
ELOVL5, EMX2, ENC1, ERAP2, ERBB4, F2R, FAM107A, FLNA, FOSL2, FRMD4B, FXYD2, GAB2, GABRP, GADD45B, GALNT12, GATA6, GATAD1, GCLC, GCNT1, GJA1, GLUL, GNA11, GPATCH8, GSAP, HDHD3,
HLA-DQA1, HNMT, ID4, IGLL1, IL18, IPO7, IRS2, ITGA6, ITGB3, JAG1, JUNB, KCNN4, KLHL24, KLK10, KRT15, KRT5, LAMA3, LCN2, LETMD1, LGALS2, LGALS3, LGALS4, LGR5, LTA4H, LTF,
LZTS3, MAFF, MAMLD1, MAOB, MAP3K5, MCTP1, MED24, MEIS1, MEIS2, MFGE8, MGAM, MGST3, MMP12, MMP7, MMRN1, MPP1, MRPL33, MRPS16, MYB, MYLK, MYRF, NDRG1, NEDD9, NHERF1, NKX3-1,
NME4, NOP53, NOTCH1, NPC2, NPR3, NR1H3, NRP2, NUSAP1, OARD1, OLFM4, PAK1, PALMD, PDGFC, PDK2, PDP1, PDZK1IP1, PEG3, PFKL, PIK3CB, PLA2G7, PLCB1, PPP1R15A, PRKCA, PRKCH, PSTPIP2,
PTGER4, RAB11FIP1, RALBP1, RARRES1, RASA4, RASGRP1, RBKS, RDH11, RGS10, RHOB, RPL14, RRAGD, RSRP1, S100A8, SAT1, SCD, SCPEP1, SERPINB1, SERPINB2, SH3YL1, SIRT3, SLC14A1, SLC17A3, SLC1A3, SLC2A5,
SLC37A4, SLC3A1, SLC44A4, SMC1A, SMCO4, SORBS1, SORT1, SOX9, SPINK2, SPINT2, SPP1, SPTBN1, SQSTM1, SRC, SRGN, STAR, STX3, SULT1C2, TACSTD2, TAL1, TARBP1, TCAF1, TCTA, TFEC, TGM2,
TJP2, TLK2, TLR4, TM4SF1, TMEM135, TNFSF4, TOM1L1, TPP1, TRAPPC6A, TSPAN5, UGCG, USH1C, VNN1, VTCN1, WEE1, YME1L1, YPEL5, ZKSCAN1, ZNF185, ZNF189, ZNF277
